Brd9 Mkl-1 Merkel Mcc GSE124861 1
Homo sapiens, Enrichr library RNAseq Automatic GEO Signatures Human

Study: GSE124861
Set type: genes differentially expressed between conditions of a GEO RNA-seq study

Up-regulated or higher (250):
ABHD17B, ABLIM1, ACE, ADAMTS14, ADCYAP1, ALOX5, AMOTL2, AMPH, ANK2, ANK3, ANTXR2, ARL15, ARL4C, ARMCX2, ARRDC4, ASAH2, ASAH2B, ATCAY, B3GAT2, BAALC, BACH2, BASP1, BCL2L2-PABPN1, BDKRB2, BEGAIN,
BHLHE22, BICD1, BMP7, BMPER, CACNA1C, CADM1, CADPS, CALCB, CAMK2N1, CAMSAP2, CASD1, CD24, CDH10, CDH11, CEMIP2, CFAP251, CHD5, CHRNA3, CHRNB4, CITED2, CLIP3, CNN3, CNR1, COBL, COL17A1,
CORO2B, COX6A1P2, CPLX2, CPXM1, CRIM1, CRLF1, CTNND2, CYFIP1, CYP27C1, DISP1, DLL1, DNER, DOC2B, DOK4, DPP6, DRGX, DSEL, DYNLT3, EBF2, ELL2, EPHB1, ETV5, EXT1, FAM199X, FAM43A,
FBXO10, FGD3, FGFR2, FLRT2, FRRS1L, FSD1L, FXYD6, FZD7, FZD8, FZD9, GAP43, GATM, GFI1, GJD2, GLIS2, GNG2, GPC4, GPR12, GPR143, GPR155, GRIN2A, GSDME, HRK, ID1, ID4,
IRF2BPL, JCAD, JPH3, KANK4, KCTD16, KCTD8, KIF7, KLF4, KLHDC8A, KLHL25, LAMA2, LBH, LIMCH1, LPAR1, LRFN2, LRP1, LRP4, LRRC4, LSAMP, MAF, MAPKAPK2, MARCKS, MB21D2, MCAM, MEX3D,
MFAP4, MICAL2, MMD, MMP2, MOB1B, MOB3B, MYCL, MYOM2, MYT1, NACAD, NAP1L3, NCAN, NDRG4, NEDD4L, NEDD9, NEUROD1, NEUROD6, NEUROG3, NFKB1, NLRP1, NOVA1, NPTX1, NPTX2, NRXN2, NSG1,
NTSR1, NWD2, OR13A1, OXTR, PABPC5, PALS2, PAPSS1, PCDH10, PCDH8, PDZD7, PHLDA1, PHYHIPL, PIANP, PKIA, PLPP4, PMAIP1, PRLHR, PROM1, PSMC1P1, PTPRN, PTPRT, RAB27B, RAB30, RAB39B, RAB6B,
RADIL, RBP1, REEP1, REEP3, RETREG1, RGMB, RHOU, RIMBP3B, RIN2, RND3, RNF152, RP11-1280N14.3, RP11-761N21.2, RPRM, RUBCNL, SAMD14, SCD5, SCRT1, SCRT2, SEMA3F, SERTAD4, SGK1, SGPP1, SH2D3C, SH3GL2,
SHB, SHROOM2, SLA, SLC10A4, SLC17A6, SLC1A2, SLC26A11, SLC37A1, SLC44A3, SLC44A3-AS1, SLCO5A1, SMAD9, SMPD3, SNAP25, SNAP91, SORCS2, SOX11, SOX2, SPMIP5, SPNS2, SPRED2, ST18, ST6GAL2, STMN2, SVOP,
SYT4, SYTL5, TLNRD1, TM6SF1, TMEM130, TMEM132D, TMEM158, TMEM263, TMEM59L, TMEM64, TMEM65, TNC, TRIB2, TRMT9B, TUBB2A, TUBB2B, TUBB3, UBE2QL1, UNC5D, VASH2, VGLL3, VSTM2A, VWA5B2, ZFYVE16, ZMAT3

Down-regulated or lower (250):
IFIH1 LIMA1 FANCD2 AURKA PAX9 SLC35D4 PLS3 DAND5 LRRC53 GFY LMO3 STK3 ADRA2B IGHG4 LAMB1 BHLHE40 COL11A1 BCL2L12 FBLN7 SPDEF ESRRB CCL19 TNFAIP2 NFATC1 HLA-B
TIMP3 RPS27L CA11 ARHGAP6 SLC6A19 CTD-2195M15.1 STKLD1 MT-CO2 HCN4 NFKB2 AIPL1 CXCR4 CA9 NEIL3 RASSF6 CDIN1 ARHGAP18 INSRR CABLES1 CFAP61 LMOD2 GPNMB STEAP3 SHISAL2B FAM174B
CNPY1 CRABP1 HS3ST5 CTDSP1 TIPE1 KCNQ1 FGF7 STX3 KDF1 HAND2 SIX3 TAFA1 TRAM2 CDH18 RP11-745O10.4 PSME1 MTRNR2L6 SECTM1 NRIP2 MARVELD3 HMGN2 SLC6A18 WNT10A HDAC1 USP18
TCERG1L INPP5J ACSF2 ADORA1 PIR RPL17-C18orf32 CABP7 MNS1 GPR84 NAP1L1P1 PSPHP1 TAGLN2 TLE2 SLC43A1 MB NEURL1 SINHCAFP3 MTMR11 TGM7 IFI6 HLA-E MT-ATP6 SYK ITGB1P1 PGM1
HMGN2P5 ARHGAP10 TMT1A SPTSSB TK2 HSD11B2 MT-ND1 CPNE6 MOCOS IGHVII-30-43 PADI2 LY6G5B AC004381.6 STARD10 MGLL TGIF2 MT2A FHL2 CFAP96 TPH2 DUSP2 LRRN2 SEC24D PCLAF TP53
SMN1 IGHG3 PDGFB KCNJ6 CHODL CDCA3 CDH26 DNTT NRSN1 PRR15L UBASH3B NMRK1 DCN TRPM2 EXO1 MT-CYB FAM149A MTRNR2L4 SELENOM ADM ADAM28 SCN9A PTH2R AC243587.1 DLX3
MTRNR2L10 RPL12P38 ALDH1A1 PDGFD MTRNR2L1 MUC1 UBE2C CDC25C IL17RB ETHE1 GHDC AC068134.10 HAPLN3 H3P6 CENPM MRAP2 ADAD1 PRRG2 MIA2 INHBE LINGO3 UACA NUAK2 COXFA4L2 AGPAT2
CCNB2 NRP2 AP1M2 RP11-15P13.1 ACKR3 EPHA7 TRAF3IP2 NTN4 SRP9P1 SIDT2 DDX10 HLA-C IGHGP LMO2 NEUROD2 COL8A1 IGSF22 MTRNR2L8 FXN KIF2C ERFE LAMA4 ARHGEF39 CDKN1C RP5-972B16.2
NDEL1 GAS2L1 PPP1R14BP3 RP11-819M15.2 FDX1P1 MT-CO3 SYBU DENND2A C1R PARM1 TIGD2 INSYN1 IGHG1 TTC23 MYOCD TNFRSF13C SSH3 CENPS-CORT AMPD3 MT-ND6 MAPKAPK3 RP11-385J1.3 FBXO43 DLX4 RET
GRXCR1 ACP3 SLC2A5 MGP SYNDIG1L ADAMTS2 IGHM CD9 GTF2H2C TUBB8 MEGF10 AK5 SOWAHA UST MGST1 SLC38A5 TMC5 MYLK3 MTRNR2L12 FAM13A CSRP2 PPIC COQ6 HMGB2 ETV6
